Set: LJP009 A375 24H-BX-795-10
Species: Homo sapiens
Database: Enrichr library LINCS L1000 Chem Pert
Set type: genes differentially expressed after treatment with a drug or compound
Resource: https://clue.io/

Up-regulated or higher (55):
CTSE, STK26, H2BC12, PBX3, TPP1, SLC2A3, TFAP2A, MXI1, WDTC1, MACF1, H2BC5, MINDY1, PERP, HTATIP2, ATF3, NR4A2, SLC67A1, DYNLT3, DUSP10, STK38L, MTSS1, SOCS2, MXRA5, DAB2, AOX1,
AHR, NNMT, ZMAT3, SIK1, H2AC6, MID1, TMEM135, OPHN1, CCNG2, CHMP1B, TSPAN8, ZNF331, SESN1, ADD3, BEX4, DDB2, FOSB, CEMIP2, FAM13A, TBX3, TRD, BLCAP, SERPINB1, SCD5, CDKN1A,
STS, ORAI3, CCP110, GREM1, CYP4B1

Down-regulated or lower (64):
- CCNA2 (cyclin A2)
- TFPI2 (tissue factor pathway inhibitor 2)
- SHCBP1 (SHC binding and spindle associated 1)
- RRM2 (ribonucleotide reductase regulatory subunit M2)
- BIRC5 (baculoviral IAP repeat containing 5)
- TACC1 (transforming acidic coiled-coil containing protein 1)
- SRP72 (signal recognition particle 72)
- YKT6 (YKT6 vesicular SNARE protein)
- PCDH9 (protocadherin 9)
- NPY (neuropeptide Y)
- GARRE1 (granule associated Rac and RHOG effector 1)
- LTF (lactotransferrin)
- CDK1 (cyclin dependent kinase 1)
- EZH2 (enhancer of zeste 2 polycomb repressive complex 2 subunit)
- DPYSL3 (dihydropyrimidinase like 3)
- KIF14 (kinesin family member 14)
- H4C3 (H4 clustered histone 3)
- SMC4 (structural maintenance of chromosomes 4)
- AXL (AXL receptor tyrosine kinase)
- KIT (KIT proto-oncogene, receptor tyrosine kinase)
- SNX7 (sorting nexin 7)
- PBK (PDZ binding kinase)
- ITGB1BP1 (integrin subunit beta 1 binding protein 1)
- S100A8 (S100 calcium binding protein A8)
- AQP3 (aquaporin 3 (Gill blood group))
- CDC20 (cell division cycle 20)
- COL5A2 (collagen type V alpha 2 chain)
- IGHM (immunoglobulin heavy constant mu)
- GEM (GTP binding protein overexpressed in skeletal muscle)
- LRRC17 (leucine rich repeat containing 17)
- CYP1B1 (cytochrome P450 family 1 subfamily B member 1)
- SPARCL1 (SPARC like 1)
- RBM34 (RNA binding motif protein 34)
- SNRPB (small nuclear ribonucleoprotein polypeptides B and B1)
- SPARC (secreted protein acidic and cysteine rich)
- CEP55 (centrosomal protein 55)
- CD24 (CD24 molecule)
- IGL (immunoglobulin lambda locus)
- IGFBP7 (insulin like growth factor binding protein 7)
- HOPX (HOP homeobox)
- JCHAIN (joining chain of multimeric IgA and IgM)
- ALDH1A3 (aldehyde dehydrogenase 1 family member A3)
- MALL (mal, T cell differentiation protein like)
- GRB14 (growth factor receptor bound protein 14)
- TOP2A (DNA topoisomerase II alpha)
- CLDN3 (claudin 3)
- SLC16A3 (solute carrier family 16 member 3)
- ASPM (assembly factor for spindle microtubules)
- MELK (maternal embryonic leucine zipper kinase)
- CDC25B (cell division cycle 25B)
- SFRP1 (secreted frizzled related protein 1)
- POLE2 (DNA polymerase epsilon 2, accessory subunit)
- UCHL1 (ubiquitin C-terminal hydrolase L1)
- UBE2C (ubiquitin conjugating enzyme E2 C)
- COL1A2 (collagen type I alpha 2 chain)
- BNIP3 (BCL2 interacting protein 3)
- COL6A2 (collagen type VI alpha 2 chain)
- LPAR1 (lysophosphatidic acid receptor 1)
- TMEM176B (transmembrane protein 176B)
- STMN1 (stathmin 1)
- AQP1 (aquaporin 1 (Colton blood group))
- TMEM176A (transmembrane protein 176A)
- CXCL14 (C-X-C motif chemokine ligand 14)
- FABP5 (fatty acid binding protein 5)
